Organism: Homo sapiens
Source: Enrichr library LINCS L1000 Chem Pert
Set type: genes differentially expressed after treatment with a drug or compound
Resource: https://clue.io/

Up-regulated or higher (189):
PRR14, TAX1BP1, LOX, IER3, DPT, P2RY13, NPRL3, BAHCC1, PRAMEF11, LAMP2, TXNRD1, AGER, ANAPC5, ZNF329, H2BC8, CDH3, CCDC30, ITCH, TCTA, TM6SF1, KAZN, IFNW1, AOX1, ALG12, NPAS2,
FERMT2, LHCGR, PPFIBP2, MARS1, DNM1L, KCNA3, HNRNPA3, SERPINA6, IGHMBP2, BICD2, APMAP, KCNJ16, KCNQ2, ACOX1, INO80B, DGCR6L, ATP6V0A1, TAF6, RNF19B, DNASE1L2, GULP1, LYST, ZNF669, WASHC3, MFNG,
KCNMA1, IL22RA1, PGAM1, DUSP7, LIMK2, IFT74, SMC3, NRXN3, IL16, TCP11L1, PGGT1B, ZBTB24, HUS1, GPD2, PIP, CCDC144A, ST8SIA3, INTS9, CAST, P2RY2, LHX1, CAD, DEPTOR, KIAA0894, ALDH1L1,
RBKS, IRF1, TBC1D1, BTBD8, PIP4K2A, CXCR4, WDR7, GFUS, MLEC, AFF1, TAPBPL, LOC100508797, CRYGB, GTPBP8, TM4SF1, KDM4A, TCF12, NR4A3, HTR5A, GAL, TANC2, IPPK, ZNF407, KCTD7, KCND3,
CTSE, ZWINT, PACC1, TMEM223, PRPF18, CDK13, LPAL2, APOOL, ITGA2B, ARHGEF12, PDE3B, DNMT1, ATXN2L, NPR1, PCSK2, VAMP2, PPIA, HUNK, CWH43, DPF2, IL6ST, NFKBIB, SUB1, LMO4, MACF1,
CTNNAL1, NFE2L1, IMPG1, PHKA1, FOXM1, TDRD3, GYS1, ZNF646, IL13RA1, SFRP1, ITPR1, WSB1, SPIDR, GABPB1, PCBD1, EPHX2, NR0B1, KCNJ5, ARID4B, ITGB5, ENDOU, OGT, PLEKHH3, GSAP, TALDO1,
IREB2, GCLC, RPAIN, MPZL1, MAPRE3, CACYBP, CA4, IGF1R, SIGLEC8, UBR7, YIPF1, PLPBP, SNX11, TIMP3, OSBPL7, DOCK10, SYNRG, HDAC6, MLN, SPICE1, NPR2, CAPG, SYTL2, NTRK2, CHAC1,
OCEL1, WASHC4, LEPR, TNFRSF11B, ARHGEF4, YME1L1, BRD3OS, APOE, NRIP3, LILRB3, PDGFRL, TFAP2A, LAMB1, HLA-DRA

Down-regulated or lower (108):
ACTN4, ADCY2, ADH5, AFM, AGAP2, AKT1, AMBN, AMOT, AMZ2, ANKRD36BP2, ARF1, ARFRP1, ARHGEF2, ARID1A, ASAP3, ATF7IP, BABAM2, BAD, BBX, BGN, BNC2, BOP1, BTC, BUB1, C9,
CBFA2T2, CD69, CD7, CD86, CDK10, CDK19, CDKN2D, CENPN, CEP135, CEP57, CFHR2, CFLAR, CHD7, CLDN7, CLEC4M, COL6A1, COL8A1, COPZ2, CPS1, CPS1-IT1, CSH1, DAG1, DCK, DEPDC5, DHRS2,
DNAJC4, DSP, E2F4, EDDM3B, EDF1, EGR1, EIF2S2, ELK4, EPOR, EPS8L2, ESRRA, ESS2, ETV6, EVA1B, EXT2, FAIM, GATA4, GH1, GJB5, GP2, GRK3, GRN, GULP1, H3C11, H4C4,
HADHB, HCG4B, HFE, HROB, IGFBP1, IGFBP2, KCTD5, NIPSNAP1, NRIP1, NTRK2, PDIA6, PLXND1, PRKACA, PTK2B, PUM2, PVRIG, REX1BD, RNASEH2A, RNH1, RNPS1, SERPINB3, SIRT5, SLC2A6, SLC30A10, SLC38A6,
SSBP2, STIMATE, SZRD1, TSPOAP1, YJU2, ZNF862, ZNF91, ZPBP

Gene set: CPC003 HA1E 24H-wortmannin-10.0
